ANXA9
Homo sapiens, Harmonizome dataset LINCS L1000 CMAP CRISPR Knockout Consensus Signatures

annexin A9. The annexins are a family of calcium-dependent phospholipid-binding proteins. Members of the annexin family contain 4 internal repeat domains, each of which includes a type II calcium-binding site. The calcium-binding sites are required for annexins to aggregate and cooperatively bind anionic phospholipids and extracellular matrix proteins. This gene encodes a divergent member of the annexin protein family in which all four homologous type II calcium-binding sites in the conserved tetrad core contain amino acid substitutions that ablate their function. However, structural analysis suggests that the conserved putative ion channel formed by the tetrad core is intact. [provided by RefSeq, Jul 2008] (NCBI Entrez Gene Database, 8416)

Link: https://ncbi.nlm.nih.gov/gene/8416
Set type: gene perturbation
Association: gene-gene associations by differential expression of gene A following perturbation of gene B
Measurement: gene expression by L1000 assay

Increased expression (248):
MAP7, FASN, SCGB2A1, AZGP1, MBL2, SCGB1D2, AGAP1, SKIC2, RAPSN, CXCL14, TIMP3, SCGB2A2, LIMCH1, AUTS2, ESR1, CTSZ, DNMT1, SNRNP70, SPRY2, CD320, NBPF10, CTBP2, PTP4A2, RET, ETS2,
KCNS3, ZDHHC11, TSPAN12, NVL, IRX5, CNPY3, CPB1, NSD2, DEGS1, FBN2, ELN, EML3, PGGHG, IPO13, SLC20A1, HIP1, PMP22, TBC1D16, BCAT2, IMPA2, SLC39A6, EMP3, LMNB2, ACADVL, DGKZ,
CDC25B, HMG20B, PAXIP1, SPRY4, PERP, DDX39A, NXN, TUBB4B, NNMT, MYO6, DOCK9, CGA, CELSR1, MTA1, PXDN, LGR5, CAPN15, PLPP2, ADGRF5, ZBTB18, RALGDS, TFF3, MLPH, CTBP1, S100A4,
MAP3K5, APMAP, LRIG1, MCF2L, ELAC2, CBX1, SLCO4A1, DDAH1, PPP1R14B, STX1A, ARID1A, PSD3, MACROD1, SCD, PLCB3, HOXB2, NOTCH2NLA, HNRNPA2B1, PTPRD, ARHGAP29, ABCA2, HOXB6, LTBP2, TCERG1, LRP5,
KIF1A, SLC75A1, ENPP1, RXRA, DHCR7, MYL1, TARDBP, DHFR, ICMT, REEP1, PTP4A3, GRIA2, ADCY1, PDZK1, FARP1, FIS1, CUL4A, PILRB, MGAT4B, CACNA2D2, DVL1, ABCB6, VARS1, RGS5, HNRNPA3,
TNFRSF25, HOXC10, CYP2B6, ZSCAN18, PLAAT3, LONP1, PRKDC, RAD21, TLE2, GTSE1, SOX11, EIF4H, SSRP1, FOXM1, KIF5B, EIF4G3, SPG7, MFAP2, KCNE4, CSNK1E, DYNC1H1, NCOR2, PFKM, TNC, SLC29A1,
CDR2L, CBX5, FHOD1, HMGB1, LY6E, TNS3, DKFZP586I1420, CRIP1, PRC1, SLC22A1, SAFB2, TFF1, EXPH5, HOXC6, HNRNPA1, JUND, SLC1A1, TPSAB1, IPO9, AKT1, TNK2, TIMM22, NISCH, CLGN, GNA11,
SRRT, AK1, TRIO, PRRC2A, ADCY9, SLIT2, PPL, EGFL7, INTS1, HTATSF1, CALCA, KIAA0930, CDH11, KPNB1, OGDH, CDK11A, DCLK1, TXLNA, RTN2, ST18, FUT1, COLEC12, KANK1, ACSL1, APLP1,
NOTCH2, USP22, COL6A2, LRRC15, ACIN1, CCDC92, NAP1L4, HMGB3, SCRIB, SLC35E2B, HBS1L, FADS1, PTOV1, HNRNPAB, SSH1, PKN1, LIG1, TMEM109, LTBP4, CENPT, PHF1, OTUB1, CLDN4, PIAS3, INSM1,
RTN3, DSP, BRD2, PPFIBP1, NELFB, PNN, SLC4A2, ASCL1, STK26, ALDH3A2, KEAP1, PROCR, MAPK8IP3, VANGL1, TACC2, OLFM1, MPRIP, LGR4, CSK, ARHGAP35, UPF3A, ANAPC2, CDK9

Decreased expression (250):
RNF167, IFI27, MT1G, MT1F, LY96, CSTA, PHLDA1, BIRC3, MT1H, DEFB1, MT1X, IFITM1, MT1HL1, AK4, EGR2, JCHAIN, ANXA1, ATF3, EFEMP1, SLC4A1, H2AC6, IFI44, DKK1, NIBAN1, MT1E,
ENTPD1, NUDT4, SLC35A3, MT2A, LPAR6, GABRP, SLC6A14, C1orf54, LGALS3, IFI6, ISG15, DNAJB9, TNFSF10, CRABP1, ADPRM, IFIT3, ERAP2, PLBD1, IFI16, HSPA1A, SH3GLB1, PRKCH, VAMP5, MAL, AKAP12,
COX7A2L, CCL20, CDKN1A, PLCB1, GYPC, TSPAN31, CNOT4, HSPH1, AKR1B10, ID3, HNMT, BTG3, SLC16A1, CSRP3, CAMK2N1, CYP1B1, IFI44L, ALCAM, ACTG2, MYO1C, DAZAP2, CCNB1IP1, CRYBG1, HERC5, ACTA2,
PIGP, IKBKE, CARHSP1, H2BC5, BCL10, MICB, DRC9, CETN2, ACP5, OASL, RSL1D1, NEDD9, REEP5, UBE2E3, NCOA4, KLRB1, CYP4B1, DHRS9, MX1, SOBP, DERL2, RGS4, DMAC2L, CD86, CD59,
CXCL13, LYPD1, HSD11B2, MAGEA3, CHRDL1, LMO2, MCTS1, RTP4, TFPI, CCL5, NDUFB5, OSTM1, RBKS, ITGA6, ZNF267, ITK, GPM6B, ABHD4, PPP2R3C, GPR137B, MMP7, SSR3, EIF5A, ZMAT3, CD27,
NCF2, CASP4, CD200, EIF2S3, RASGRP1, CSRP1, NFKBIE, TRIM22, BACH1, NUP37, ERGIC2, IFIH1, POU2AF1, SNAP23, EDNRB, TMEM135, CFI, FOXO1, GIMAP4, CREB3L2, GLIPR1, PADI2, CYP1A1, HLA-DRB1, DAXX,
UNC45A, CTSS, MME, ZNF277, ERP44, MPHOSPH8, COL14A1, OAS2, GALNT12, LAMP3, ARPC5, STK38L, MRPL40, FXYD3, GM2A, FKBP1B, SAMD9, ETHE1, PDE4B, UGP2, IL1RN, IFIT5, VAMP8, CEACAM7, ATP6V1D,
IL2RG, CHPT1, UBE2J1, COCH, SERPINA3, GZMA, MAGT1, RNASET2, KYAT3, SP110, ARPC3, EAPP, RTCA, GOLT1B, CAV2, MRPL33, UPP1, CYRIA, PSMB8, SLC26A3, ARID5B, XIC, ARG2, HERC6, CTBS,
LCP1, IL1B, GPR65, MOSPD1, MAT2B, MMD, DDIT3, DHRS2, UQCRC2, ARHGEF3, CNN2, NRBF2, HIGD1A, FABP5, PHF11, CNN1, GBP2, TUBB2A, MS4A1, REG1A, VNN2, SRGN, CD48, ATOX1, BCAT1,
APOBEC3G, SP100, GDI2, SP140L, CLEC2B, RELB, KRT13, PEX2, CD53, CRK, KRT15, TMEM106B, ALAS2, HS2ST1, TMEM140, CA2, EVI2A, TGFBI, ASAP1, SLC35G2, JPT1, ARHGAP15, SPINK1, OCRL, TP53I3
